Set: CPC019 HT29 6H-BRD-K35424586-10.0
Species: Homo sapiens
Database: Enrichr library LINCS L1000 Chem Pert
Set type: genes differentially expressed after treatment with a drug or compound
Resource: https://clue.io/

Up-regulated or higher (36):
CALU, AURKA, GAPDH, MSH6, DHRS2, CCDC40, CCDC81, NRTN, BCKDK, KIT, HSD17B11, IL17RC, CCDC33, CA14, MISP, ACADL, AP3S2, PHKG2, BCL10, AKR1C1, RBCK1, CACNB1, ICAM3, ADH5, ABCA5,
CST6, ADAMTS7, ADAR, CHRNG, AKAP10, EHMT1, ABCA6, DCP1A, CYFIP2, MELK, ASAP3

Down-regulated or lower (11):
ALDH9A1, ALDOA, ATP2B2, CCNC, CXCR4, HMOX1, IFT122, MPP3, OGT, RPIA, USP1
